# BRD-K05326558_2-(1,3-Dimethyl-2,6-dioxo-7-propyl-2,3,6,7-tetrahydro-1H-purin-8-ylsulfanyl)-N-(4,5,6,7-tetrahydro-benzothiazol-2-yl)-acetamide_PC3_6.0_h_10.0_um

Organism: Homo sapiens
Source: Harmonizome dataset LINCS L1000 CMAP Signatures of Differentially Expressed Genes for Small Molecules
Set type: small molecule perturbation
Association: gene-small molecule associations by differential expression of gene following small molecule perturbation
Measurement: gene expression by L1000 assay

Increased expression (15):
GMPR, SLC38A1, 1060P11.3, RGS5, SYT1, PRKACB, CPE, NEFH, RGCC, IFI6, CHAC1, RARRES2, CEP15, ATP8B1, ZBTB20

Decreased expression (19):
LAMP1, GNAS, LAMA3, SLC39A8, HPGD, MBNL1, EMP3, ANKRD28, SERPINB2, DUSP22, EPB41L2, ITPRID2, FASTKD5, AQP3, S100A7, S100A10, ID1, GPRC5A, CTSH
